Gene set: LJP007 MCF7 24H-PD-0325901-0.04
Species: Homo sapiens
Database: Enrichr library LINCS L1000 Chem Pert
Set type: genes differentially expressed after treatment with a drug or compound
Resource: https://clue.io/

Up-regulated or higher (47):
- AK1 (adenylate kinase 1)
- CD55 (CD55 molecule (Cromer blood group))
- VWA8 (von Willebrand factor A domain containing 8)
- ACTA2 (actin alpha 2, smooth muscle)
- SQSTM1 (sequestosome 1)
- TRAK2 (trafficking kinesin protein 2)
- ELF5 (E74 like ETS transcription factor 5)
- COL3A1 (collagen type III alpha 1 chain)
- HEBP1 (heme binding protein 1)
- KANK2 (KN motif and ankyrin repeat domains 2)
- FOLR1 (folate receptor alpha)
- CDH1 (cadherin 1)
- BTBD3 (BTB domain containing 3)
- PLIN2 (perilipin 2)
- ADH1B (alcohol dehydrogenase 1B (class I), beta polypeptide)
- MYO10 (myosin X)
- OSR2 (odd-skipped related transciption factor 2)
- WFDC2 (WAP four-disulfide core domain 2)
- FBLN1 (fibulin 1)
- SCD (stearoyl-CoA desaturase)
- GHR (growth hormone receptor)
- FTH1 (ferritin heavy chain 1)
- ASS1 (argininosuccinate synthase 1)
- ADAMTS1 (ADAM metallopeptidase with thrombospondin type 1 motif 1)
- PMEL (premelanosome protein)
- TSC22D1 (TSC22 domain family member 1)
- MSRB2 (methionine sulfoxide reductase B2)
- SMPDL3A (sphingomyelin phosphodiesterase acid like 3A)
- SRD5A1 (steroid 5 alpha-reductase 1)
- MUC1 (mucin 1, cell surface associated)
- TRIM2 (tripartite motif containing 2)
- TMEM47 (transmembrane protein 47)
- DNAJB2 (DnaJ heat shock protein family (Hsp40) member B2)
- TFRC (transferrin receptor)
- MAOB (monoamine oxidase B)
- GPER1 (G protein-coupled estrogen receptor 1)
- TGM2 (transglutaminase 2)
- ACTG2 (actin gamma 2, smooth muscle)
- LRRN3 (leucine rich repeat neuronal 3)
- CLGN (calmegin)
- MME (membrane metalloendopeptidase)
- S100A4 (S100 calcium binding protein A4)
- NR2F1 (nuclear receptor subfamily 2 group F member 1)
- CAPN1 (calpain 1)
- IDH1 (isocitrate dehydrogenase (NADP(+)) 1)
- ERBB2 (erb-b2 receptor tyrosine kinase 2)
- SELENBP1 (selenium binding protein 1)

Down-regulated or lower (51):
- ANXA1 (annexin A1)
- IPO13 (importin 13)
- GPX3 (glutathione peroxidase 3)
- EREG (epiregulin)
- DICER1 (dicer 1, ribonuclease III)
- SLC26A2 (solute carrier family 26 member 2)
- ITGA4 (integrin subunit alpha 4)
- LPAR6 (lysophosphatidic acid receptor 6)
- TNFAIP6 (TNF alpha induced protein 6)
- NRGN (neurogranin)
- COL10A1 (collagen type X alpha 1 chain)
- PDE4B (phosphodiesterase 4B)
- CYRIA (CYFIP related Rac1 interactor A)
- TM4SF1 (transmembrane 4 L six family member 1)
- CNN3 (calponin 3)
- ADORA2B (adenosine A2b receptor)
- THAP11 (THAP domain containing 11)
- ZFP36L1 (ZFP36 like 1 zinc finger CCCH-type)
- KCNJ15 (potassium inwardly rectifying channel subfamily J member 15)
- GPX2 (glutathione peroxidase 2)
- MARCKS (myristoylated alanine rich protein kinase C substrate)
- VCAM1 (vascular cell adhesion molecule 1)
- PLAU (plasminogen activator, urokinase)
- ZNF292 (zinc finger protein 292)
- DUSP4 (dual specificity phosphatase 4)
- BACE2 (beta-secretase 2)
- AZGP1 (alpha-2-glycoprotein 1, zinc-binding)
- PLOD2 (procollagen-lysine,2-oxoglutarate 5-dioxygenase 2)
- CGRRF1 (cell growth regulator with ring finger domain 1)
- TMEM45A (transmembrane protein 45A)
- TGFB1 (transforming growth factor beta 1)
- FCER1A (Fc epsilon receptor Ia)
- LRRC15 (leucine rich repeat containing 15)
- FMOD (fibromodulin)
- ZNF395 (zinc finger protein 395)
- CRABP1 (cellular retinoic acid binding protein 1)
- F2RL1 (F2R like trypsin receptor 1)
- PRSS23 (serine protease 23)
- MYBL1 (MYB proto-oncogene like 1)
- LAMP5 (lysosome associated membrane protein 5)
- ID1 (inhibitor of DNA binding 1)
- TCERG1 (transcription elongation regulator 1)
- H4C3 (H4 clustered histone 3)
- MINDY1 (MINDY lysine 48 deubiquitinase 1)
- NPRL2 (NPR2 like, GATOR1 complex subunit)
- BEX1 (brain expressed X-linked 1)
- SPINK1 (serine peptidase inhibitor Kazal type 1)
- CLC (Charcot-Leyden crystal galectin)
- COL8A2 (collagen type VIII alpha 2 chain)
- AKR1B10 (aldo-keto reductase family 1 member B10)
- YWHAE (tyrosine 3-monooxygenase/tryptophan 5-monooxygenase activation protein epsilon)
